Set: LJP006 HA1E 24H-CGP-60474-3.33
Species: Homo sapiens
Database: Enrichr library LINCS L1000 Chem Pert
Set type: genes differentially expressed after treatment with a drug or compound
Resource: https://clue.io/

Up-regulated or higher (220):
MT1F, COL6A3, SAT1, FMO2, COL10A1, PCK1, LRRC17, TOX, CXCR4, CCRL2, ERBB4, GPR37, CYP27B1, NR1H3, STON1, CPM, EIF5A, PTGS1, IFI44, GRIA2, PRAME, LAMA4, PDGFRA, LDOC1, CTSK,
IFITM1, ECM2, ITM2A, LOC100272216, COL18A1, CSTA, LPAR6, ASPN, PTN, SCGB2A1, SFRP4, PLPPR4, FEZ1, PBLD, SERPINF1, TWIST1, IL13RA2, COL1A2, COL5A2, RARRES2, SPON2, IL10RA, CP, SPP1, A2M,
TREM2, GPNMB, ADD3, S100A8, ITFG1, IFITM3, SLC6A8, PLTP, ANGPTL2, CASP10, SERPING1, PLA2G7, HLA-DQA1, TMEM158, PCLO, RGS5, CTSZ, CCL5, PGGHG, SPON1, IDO1, ENPP2, HSD11B1, H1-2, ARHGAP32,
MDK, CPB1, JAG1, TRIM2, F13A1, VWA5A, LAMP3, PCOLCE, CFD, HCLS1, TIMP3, EDNRA, TYROBP, THBS2, ZNF91, RGS1, NID1, FRZB, TUSC3, LSP1, MEIS2, APOE, BTG2, RGCC, FGFR3,
APOD, POSTN, SCPEP1, MAGI2, RBP4, TPSAB1, ADIRF, FRY, ADAMDEC1, ADIPOQ, FCGR1BP, SSPN, ZNF264, IGSF6, CCL4, BLNK, RNASE1, COL11A1, COL6A2, CA2, MXRA7, DCN, ST18, PLAGL1, EPHX1,
SAMSN1, EPAS1, CHI3L1, GATA3, DPT, FLT1, CYB561, SLC1A3, LYZ, TIMP1, ATF3, CPE, DUSP4, ADH1B, PPP1R16B, EGR1, GUSBP3, TGFB1, HTRA1, PDE4A, C3, MMP9, ZNF331, DHRS3, CD44,
ISYNA1, TPSB2, GPM6A, COL21A1, RGS16, DENND1B, SPARCL1, PLD3, NCF2, CALR, SELENOP, SLC38A1, AQP1, PRKAR2B, COL4A6, PDGFD, SOD3, RNASET2, COLEC12, LAMP2, METRN, FGFR2, FOXF2, NUCB1, RNF128,
VTCN1, SPDEF, AREG, EGFL6, CXCL9, MSR1, C1QB, H2BC21, CCL8, PTPRC, SULF1, MAN1A1, LTBP1, CADM1, C1QA, FBLN1, ALDH5A1, MMP12, KCNJ2, MXRA5, CFI, CD74, DKK3, TTC3, STC1,
OBSL1, COL6A1, SCG5, IL7R, MAN1C1, IDS, VSIG4, FCER1G, SERPINA1, LAPTM5, GPC4, IL1R1, PCSK1, NTS, COL3A1, VAMP2, NR4A2, ABCA1, PLVAP, CXCL10

Down-regulated or lower (68):
- ABL1 (ABL proto-oncogene 1, non-receptor tyrosine kinase)
- AHNAK (AHNAK nucleoprotein)
- AKR1B10 (aldo-keto reductase family 1 member B10)
- ANXA6 (annexin A6)
- ARPC5L (actin related protein 2/3 complex subunit 5 like)
- ATP1B1 (ATPase Na+/K+ transporting subunit beta 1)
- CALM1 (calmodulin 1)
- CCNA2 (cyclin A2)
- CDC25B (cell division cycle 25B)
- CDH2 (cadherin 2)
- CDV3 (CDV3 homolog)
- CENPA (centromere protein A)
- CKS2 (CDC28 protein kinase regulatory subunit 2)
- COA3 (cytochrome c oxidase assembly factor 3)
- CRISPLD2 (cysteine rich secretory protein LCCL domain containing 2)
- CSE1L (chromosome segregation 1 like)
- CYP1B1 (cytochrome P450 family 1 subfamily B member 1)
- DKK1 (dickkopf Wnt signaling pathway inhibitor 1)
- DLGAP5 (DLG associated protein 5)
- DNAJB1 (DnaJ heat shock protein family (Hsp40) member B1)
- DNAJC9 (DnaJ heat shock protein family (Hsp40) member C9)
- DPYSL2 (dihydropyrimidinase like 2)
- EIF4E (eukaryotic translation initiation factor 4E)
- FHL2 (four and a half LIM domains 2)
- GRSF1 (G-rich RNA sequence binding factor 1)
- HDAC2 (histone deacetylase 2)
- HMGCS1 (3-hydroxy-3-methylglutaryl-CoA synthase 1)
- HMOX1 (heme oxygenase 1)
- HNRNPD (heterogeneous nuclear ribonucleoprotein D)
- HOXA5 (homeobox A5)
- HOXC6 (homeobox C6)
- HSPA8 (heat shock protein family A (Hsp70) member 8)
- IGFBP4 (insulin like growth factor binding protein 4)
- KRT10 (keratin 10)
- KRT7 (keratin 7)
- LDLR (low density lipoprotein receptor)
- LSM6 (LSM6 homolog, U6 small nuclear RNA and mRNA degradation associated)
- MAP1B (microtubule associated protein 1B)
- MARCKS (myristoylated alanine rich protein kinase C substrate)
- MEGF9 (multiple EGF like domains 9)
- MET (MET proto-oncogene, receptor tyrosine kinase)
- MRPS2 (mitochondrial ribosomal protein S2)
- NOP56 (NOP56 ribonucleoprotein)
- PCNA (proliferating cell nuclear antigen)
- PLK1 (polo like kinase 1)
- PPIF (peptidylprolyl isomerase F)
- PSMG1 (proteasome assembly chaperone 1)
- RASA1 (RAS p21 protein activator 1)
- RCHY1 (ring finger and CHY zinc finger domain containing 1)
- RFC2 (replication factor C subunit 2)
- SACS (sacsin molecular chaperone)
- SCAND1 (SCAN domain containing 1)
- SLC16A3 (solute carrier family 16 member 3)
- SLC7A1 (solute carrier family 7 member 1)
- SPTLC2 (serine palmitoyltransferase long chain base subunit 2)
- SRSF3 (serine and arginine rich splicing factor 3)
- SYNCRIP (synaptotagmin binding cytoplasmic RNA interacting protein)
- TBC1D4 (TBC1 domain family member 4)
- TPM1 (tropomyosin 1)
- TPX2 (TPX2 microtubule nucleation factor)
- TRAPPC3 (trafficking protein particle complex subunit 3)
- TUBB3 (tubulin beta 3 class III)
- TUBB4B (tubulin beta 4B class IVb)
- UBE2C (ubiquitin conjugating enzyme E2 C)
- UBE2S (ubiquitin conjugating enzyme E2 S)
- USP1 (ubiquitin specific peptidase 1)
- VAPA (VAMP associated protein A)
- XBP1 (X-box binding protein 1)
